Gene list: STXBP2
Organism: Homo sapiens
Source: Harmonizome dataset CM4AI KOLF21J CRISPRi Gene Perturbation Atlas
Set type: gene perturbation
Association: gene-gene perturbation associations by differential expression of gene A following perturbation of gene B
Measurement: gene expression by RNA-seq
syntaxin binding protein 2. This gene encodes a member of the STXBP/unc-18/SEC1 family. The encoded protein is involved in intracellular trafficking, control of SNARE (soluble NSF attachment protein receptor) complex assembly, and the release of cytotoxic granules by natural killer cells. Mutations in this gene are associated with familial hemophagocytic lymphohistiocytosis. Alternatively spliced transcript variants encoding different isoforms have been noted for this gene. [provided by RefSeq, Jan 2013] (NCBI Entrez Gene Database, 6813)

Increased expression (189):
ERMN, GATA3, P2RX2, HNF1A, PRG4, S100G, CLDN5, FGD2, C1QTNF9, SH3TC1, EFCAB9, CEBPE, RNF17, TSPAN32, TBX20, DDX4, OPRL1, GPR21, LRRC24, SPACA7, LAPTM5, C10orf105, SLC6A2, LAX1, RFPL3,
SELPLG, OTUD6A, CA6, TMPRSS11F, GPR75, TTLL8, CFHR3, CLEC19A, SIGLEC1, KRT20, TM4SF1, CYP4A11, UGT1A6, FABP1, CAMP, CXorf65, IL22RA1, TKTL2, OR52A5, SPAM1, BSND, PAX8, LYVE1, FOXA2, TAS2R13,
CFHR1, PLVAP, ACER1, ST6GALNAC2, GBP3, TMOD4, SFTPA2, SELE, DERPC, GUCY1A1, TCIM, G6PC1, INTS6L, JAML, DYNLT4, GARIN6, RHEX, H4C15, ASB11, TRIM31, FAM153A, OASL, GGT5, INSRR, TRIM63,
CLEC3A, KRABD1, C1QTNF1, PRR18, PGLYRP3, UGT2A1, LRRN4CL, CNTN6, SDR16C5, TAF1L, RAB36, TBC1D3I, BMP3, BCL2A1, LMOD2, TRIM50, MRAS, GNL3L, TPSB2, HAVCR1, GML, TRADD, CST7, HBE1, APLNR,
ZSCAN4, AKR1B15, HS3ST6, OR3A1, RORC, SEC14L3, HELT, KLK12, SFTA2, HPGDS, CASQ1, KCNA5, ERVV-1, GPR62, NTN5, MAGED4B, FGB, OCM, UTS2B, HK3, TEX12, CTSS, AADAC, COL6A5, IL12A,
NUTM2F, AIRE, KIAA1755, OR6J1, SGCA, HRG, MMRN1, PRG2, OR6B3, NLRP5, TEX35, GALP, ALLC, THEM5, MAPK11, TTC34, MC5R, STMND1, MYO16, SYMPK, HMX3, POTEI, OR4D9, TAS2R43, TTF2,
CRIPTO3, DIS3L2, MME, SERINC5, MEX3C, ANKRD30BL, PPP1R12C, COG6, PDE1C, MAP2K2, OCIAD1, PDHB, MOCS1, MRTO4, NALF1, LCTL, GNA15, CYP3A4, ADRB1, CACNG3, NOVA1, USP35, NGLY1, KLHL9, RANBP9,
LIPA, ANKDD1A, ZNF573, USP20, TNPO3, CCDC102B, PPP1R2, DYNLRB1, XRCC1, ZNF816, PISD, MFSD2A, PRDM15, WDR90

Decreased expression (98):
- GPR22 (G protein-coupled receptor 22)
- FAM161B (FAM161 centrosomal protein B)
- CLNK (cytokine dependent hematopoietic cell linker)
- ABLIM3 (actin binding LIM protein family member 3)
- NSG2 (neuronal vesicle trafficking associated 2)
- FUT6 (fucosyltransferase 6)
- STXBP2 (syntaxin binding protein 2)
- CNTF (ciliary neurotrophic factor)
- CLDN9 (claudin 9)
- AGPAT1 (1-acylglycerol-3-phosphate O-acyltransferase 1)
- CCNB3 (cyclin B3)
- SPDYE2B (speedy/RINGO cell cycle regulator family member E2B)
- DMRTC1 (DMRT like family C1)
- GPR179 (G protein-coupled receptor 179)
- SP7 (Sp7 transcription factor)
- GNLY (granulysin)
- HAS1 (hyaluronan synthase 1)
- HORMAD2 (HORMA domain containing 2)
- RNASE6 (ribonuclease A family member 6)
- ELMOD1 (ELMO domain containing 1)
- METTL17 (methyltransferase like 17)
- SMARCB1 (SWI/SNF related BAF chromatin remodeling complex subunit B1)
- C6orf118 (chromosome 6 open reading frame 118)
- RNF24 (ring finger protein 24)
- CXCR5 (C-X-C motif chemokine receptor 5)
- LRRC73 (leucine rich repeat containing 73)
- LRRC7 (leucine rich repeat containing 7)
- ZNF516 (zinc finger protein 516)
- FLRT3 (fibronectin leucine rich transmembrane protein 3)
- C1orf105 (chromosome 1 open reading frame 105)
- THRSP (thyroid hormone responsive)
- LINGO2 (leucine rich repeat and Ig domain containing 2)
- ABCB5 (ATP binding cassette subfamily B member 5)
- PCDHA12 (protocadherin alpha 12)
- SLC22A24 (solute carrier family 22 member 24)
- HPX (hemopexin)
- PLET1 (placenta expressed transcript 1)
- VEZF1 (vascular endothelial zinc finger 1)
- ZNF285 (zinc finger protein 285)
- CERS5 (ceramide synthase 5)
- ADAMTS8 (ADAM metallopeptidase with thrombospondin type 1 motif 8)
- MSRA (methionine sulfoxide reductase A)
- LIPH (lipase H)
- RPUSD2 (RNA pseudouridine synthase domain containing 2)
- ST6GALNAC3 (ST6 N-acetylgalactosaminide alpha-2,6-sialyltransferase 3)
- TUBA1A (tubulin alpha 1a)
- TSG101 (tumor susceptibility 101)
- HGH1 (HGH1 cochaperone)
- DAZAP2 (DAZ associated protein 2)
- NFIX (nuclear factor I X)
- CDC42EP2 (CDC42 effector protein 2)
- GALNTL6 (polypeptide N-acetylgalactosaminyltransferase like 6)
- ABHD6 (abhydrolase domain containing 6, acylglycerol lipase)
- PLXDC1 (plexin domain containing 1)
- PRPF31 (pre-mRNA processing factor 31)
- CDK5RAP2 (CDK5 regulatory subunit associated protein 2)
- LRP10 (LDL receptor related protein 10)
- TBC1D22B (TBC1 domain family member 22B)
- NSUN5 (NOP2/Sun RNA methyltransferase 5)
- MOV10 (Mov10 RNA helicase)
- MBNL1 (muscleblind like splicing regulator 1)
- HNRNPLL (heterogeneous nuclear ribonucleoprotein L like)
- PADI3 (peptidyl arginine deiminase 3)
- ZNF221 (zinc finger protein 221)
- FTCDNL1 (formiminotransferase cyclodeaminase N-terminal like)
- ADIPOR2 (adiponectin receptor 2)
- KLHL18 (kelch like family member 18)
- ASB16 (ankyrin repeat and SOCS box containing 16)
- CCNE1 (cyclin E1)
- ADRA2A (adrenoceptor alpha 2A)
- ZNF485 (zinc finger protein 485)
- CCDC68 (coiled-coil domain containing 68)
- NPIPB12 (nuclear pore complex interacting protein family member B12)
- PLA2G6 (phospholipase A2 group VI)
- HAPLN3 (hyaluronan and proteoglycan link protein 3)
- CPNE5 (copine 5)
- HLCS (holocarboxylase synthetase)
- DCBLD1 (discoidin, CUB and LCCL domain containing 1)
- LEFTY2 (left-right determination factor 2)
- NDST2 (N-deacetylase and N-sulfotransferase 2)
- CCNF (cyclin F)
- UHMK1 (U2AF homology motif kinase 1)
- RNF25 (ring finger protein 25)
- EID2 (EP300 interacting inhibitor of differentiation 2)
- GAL3ST3 (galactose-3-O-sulfotransferase 3)
- THEM4 (thioesterase superfamily member 4)
- FASTKD4 (FASTK mitochondrial RNA regulator 4)
- TRPV3 (transient receptor potential cation channel subfamily V member 3)
- NIBAN3 (niban apoptosis regulator 3)
- ADGRG3 (adhesion G protein-coupled receptor G3)
- AGAP4 (ArfGAP with GTPase domain, ankyrin repeat and PH domain 4)
- CNPY2 (canopy FGF signaling regulator 2)
- MTNAP1 (mitochondrial nucleoid associated protein 1)
- UBQLN4 (ubiquilin 4)
- CDCA7 (cell division cycle associated 7)
- PPIL6 (peptidylprolyl isomerase like 6)
- ZDHHC9 (zDHHC palmitoyltransferase 9)
- BOLA1 (bolA family member 1)
